Goserelin (acetate)_A498
Homo sapiens, Harmonizome dataset Tahoe Therapeutics Tahoe 100M Perturbation Atlas

Goserelin (acetate) perturbation in A498 cell line (Tahoe Therapeutics)

Set type: drug perturbation
Association: gene-drug perturbation associations by differential expression of gene following drug perturbation
Measurement: gene expression by RNA-seq

Increased expression (100):
- MYH9 (myosin heavy chain 9)
- SPTBN1 (spectrin beta, non-erythrocytic 1)
- HNRNPA2B1 (heterogeneous nuclear ribonucleoprotein A2/B1)
- NAV2 (neuron navigator 2)
- KCNMA1 (potassium calcium-activated channel subfamily M alpha 1)
- HSPA5 (heat shock protein family A (Hsp70) member 5)
- NDRG1 (N-myc downstream regulated 1)
- DCBLD2 (discoidin, CUB and LCCL domain containing 2)
- AHNAK (AHNAK nucleoprotein)
- TRIO (trio Rho guanine nucleotide exchange factor)
- HIVEP2 (HIVEP zinc finger 2)
- FMNL2 (formin like 2)
- NFE2L1 (NFE2 like bZIP transcription factor 1)
- RPS6 (ribosomal protein S6)
- PLOD2 (procollagen-lysine,2-oxoglutarate 5-dioxygenase 2)
- RNF213 (ring finger protein 213)
- SEPTIN9 (septin 9)
- HNRNPU (heterogeneous nuclear ribonucleoprotein U)
- CTBP2 (C-terminal binding protein 2)
- ABTB2 (ankyrin repeat and BTB domain containing 2)
- MYOF (myoferlin)
- PLEC (plectin)
- MACF1 (microtubule actin crosslinking factor 1)
- CD44 (CD44 molecule (IN blood group))
- APP (amyloid beta precursor protein)
- NRIP1 (nuclear receptor interacting protein 1)
- IGFN1 (immunoglobulin like and fibronectin type III domain containing 1)
- SMAD3 (SMAD family member 3)
- B2M (beta-2-microglobulin)
- SPATS2L (spermatogenesis associated serine rich 2 like)
- JAK1 (Janus kinase 1)
- FTL (ferritin light chain)
- SFTPA2 (surfactant protein A2)
- GOLGB1 (golgin B1)
- HSP90AB1 (heat shock protein 90 alpha family class B member 1)
- KTN1 (kinectin 1)
- MSN (moesin)
- EIF4G2 (eukaryotic translation initiation factor 4 gamma 2)
- SHB (SH2 domain containing adaptor protein B)
- MT2A (metallothionein 2A)
- TPM3 (tropomyosin 3)
- HIPK2 (homeodomain interacting protein kinase 2)
- NPM1 (nucleophosmin 1)
- LOXL2 (lysyl oxidase like 2)
- NIBAN1 (niban apoptosis regulator 1)
- OPTN (optineurin)
- PAX8 (paired box 8)
- APLP2 (amyloid beta precursor like protein 2)
- HSPA8 (heat shock protein family A (Hsp70) member 8)
- ANO6 (anoctamin 6)
- ECPAS (Ecm29 proteasome adaptor and scaffold)
- APOL1 (apolipoprotein L1)
- PDIA6 (protein disulfide isomerase family A member 6)
- MAP4K4 (mitogen-activated protein kinase kinase kinase kinase 4)
- INTS6 (integrator complex subunit 6)
- TMED9 (transmembrane p24 trafficking protein 9)
- LYST (lysosomal trafficking regulator)
- RPS4X (ribosomal protein S4 X-linked)
- GPC5 (glypican 5)
- LAMB1 (laminin subunit beta 1)
- PRRC2C (proline rich coiled-coil 2C)
- DYNC1H1 (dynein cytoplasmic 1 heavy chain 1)
- PALM2AKAP2 (PALM2 and AKAP2 fusion)
- ITGA2 (integrin subunit alpha 2)
- MPRIP (myosin phosphatase Rho interacting protein)
- GPRC5A (G protein-coupled receptor class C group 5 member A)
- MTHFD2 (methylenetetrahydrofolate dehydrogenase (NADP+ dependent) 2, methenyltetrahydrofolate cyclohydrolase)
- HDAC9 (histone deacetylase 9)
- PPP1R15A (protein phosphatase 1 regulatory subunit 15A)
- ERRFI1 (ERBB receptor feedback inhibitor 1)
- OAS3 (2'-5'-oligoadenylate synthetase 3)
- UBA6 (ubiquitin like modifier activating enzyme 6)
- EIF4A2 (eukaryotic translation initiation factor 4A2)
- ITSN2 (intersectin 2)
- PTPRJ (protein tyrosine phosphatase receptor type J)
- ZFAND5 (zinc finger AN1-type containing 5)
- DDX60L (DExD/H-box 60 like)
- LHFPL2 (LHFPL tetraspan subfamily member 2)
- EIF3A (eukaryotic translation initiation factor 3 subunit A)
- DST (dystonin)
- RPS8 (ribosomal protein S8)
- STAT1 (signal transducer and activator of transcription 1)
- COL4A1 (collagen type IV alpha 1 chain)
- GFPT2 (glutamine--fructose-6-phosphate transaminase 2)
- HNRNPH1 (heterogeneous nuclear ribonucleoprotein H1)
- EGFR (epidermal growth factor receptor)
- DOCK5 (dedicator of cytokinesis 5)
- SAMD4A (sterile alpha motif domain containing 4A)
- SMG1 (SMG1 nonsense mediated mRNA decay associated PI3K related kinase)
- DSPP (dentin sialophosphoprotein)
- TNIP1 (TNFAIP3 interacting protein 1)
- ANKRD33B (ankyrin repeat domain 33B)
- NAP1L1 (nucleosome assembly protein 1 like 1)
- TRIP12 (thyroid hormone receptor interactor 12)
- RPS3 (ribosomal protein S3)
- ABTB3 (ankyrin repeat and BTB domain containing 3)
- NCKAP1 (NCK associated protein 1)
- ASAP2 (ArfGAP with SH3 domain, ankyrin repeat and PH domain 2)
- PDIA4 (protein disulfide isomerase family A member 4)
- ETS1 (ETS proto-oncogene 1, transcription factor)

Decreased expression (100):
SPARC, VIM, GPC6, GLIS3, FTH1, CXCL8, CP, IGFBP3, ZCCHC7, PABPC1, AKR1B1, PHLDA1, PALLD, FRMD4A, UBE2D2, ACSL4, STK17A, SCFD2, TGFB2, CALU, CTSD, GAPDH, VCL, POTEF, ITGB1,
TPM4, RABGEF1, P3H2, EML4, CMSS1, RHEX, P4HB, HSPB1, FAT1, GDF15, RPS24, TSHZ2, MYADM, TPT1, SCD, UGCG, PRRC1, ADAM10, FN1, S100A6, PPP1R15B, GCC2, ANKRD17, TPM1, ARIH1,
GRIN2B, PBX1, KDELR2, PLIN2, ARPC2, KPNB1, RIC8B, TANC2, PTBP3, PTH2R, ZFP36L1, VDAC1, CDK13, RIC1, LIMA1, RPS6KC1, INSIG1, LTN1, BABAM2, NRP1, DLG1, CREB5, OXR1, NFKBIA, TBL1XR1,
EHBP1, GORASP2, BIRC6, TUBB, TFPI, ANXA4, PREX2, GDA, TNS3, NUP58, BICD1, CSGALNACT1, HM13, RAB2A, RTN4, COG5, NPC1, TUBA1B, RPS5, GLG1, IBTK, GNAS, SRPK2, MON2, PTGR1
